AA-71-XO01_0.1uM
Homo sapiens, Harmonizome dataset NIBR DRUG-seq U2OS MoA Box Gene Expression Profiles

Dose=0.1uM, CD38 inhibitor;CD38 gene inhibitor targeting CD38 (Novartis)

Set type: drug perturbation
Association: gene-drug perturbation associations by differential expression of gene following drug perturbation
Measurement: gene expression by RNA-seq

Increased expression (16):
LSM7, APRT, TMEM9, MDK, MVP, NT5C, EIF5AL1, COX6B1, TBCB, PIH1D1, COX8A, TUBGCP3, ROMO1, AURKAIP1, RPL18A, RPL18

Decreased expression (53):
NPR2, MAGED1, ZCRB1, HADH, ATP6V1D, CDK2AP1, GPBP1, EIF1, FAM204A, NFKBIA, SRSF3, SDHD, MRFAP1, TM2D2, TMEM123, CHCHD3, SPG21, SIN3A, LRRC37B, PRKCH, ALDH18A1, MAGOHB, GUF1, EIF4G2, SRSF9,
C2orf42, VPS41, SLC41A1, CEP76, NCKAP1, PARD6G, TPM1, EEF1B2, ARID1A, ALDH9A1, PIGL, VRK2, TRIM33, CEP70, GLRX5, PTPMT1, RPE, CDK6, TPT1, TUBB6, SLC31A1, GCFC2, EID1, MN1, TSPAN3,
FSTL1, CDC6, IQGAP3
